Set: Bortezomib
Species: Homo sapiens
Database: Enrichr library LINCS L1000 Chem Pert Consensus Sigs
Set type: genes differentially expressed after treatment with a drug or compound
Resource: https://maayanlab.cloud/sigcom-lincs/#/Download

Up-regulated or higher (246):
ZNF473 BCAS2 NDRG1 HSP90B1 IL11 HIVEP1 HSP90AB1 NPM1 STIP1 RUBCNL LYN PPP1R15A SMURF2 PEG3 GOLT1B SAT1 BAG3 SEC63 FOXO4 MXI1 MRPL18 DDX42 PMAIP1 HSPA8 DEFA4
BAMBI MICB KDELR3 ARHGEF2 DNAJB2 RSL24D1 FOLR1 THBS2 RHOB PGK1 BPGM LIMCH1 FAM53C HSPA5 CNOT4 PHIP ELANE CHORDC1 DNAJB4 HSPD1 HSP90AA1 NPTX2 SERPINB2 ARID4B RGS1
AP1G1 ELL2 DNAJB9 INHBA CSRP2 ASNS HMGCR SMAD7 BRD2 TRIB1 TSC22D3 YPEL5 NARF TUFT1 CDKN2AIP TSPYL2 KDM3A MT1G TFRC CITED2 CFB HMOX1 NSA2 ZC3H7A MGP
MTHFD2 WAC KLF2 CEACAM6 FGG GABPB1 RYBP HIPK1 DDIT4 CXCL8 EIF5 SERINC1 ARC RND1 RBM22 ATP2C1 HSPB1 CSNK2A2 SERPINE1 TIMP3 CCL20 ADM COXFA4L2 MMP1 RGS16
GAL OLR1 RSL1D1 COPS2 FN1 ABHD5 ASS1 STC2 POSTN MMP12 PROM1 NXF1 CTH SPATS2 PNRC1 SRPK1 LOX AQP1 ZNF430 HECA KLHL24 DNAJB1 CCNL1 FAM117A SERPINH1
ID2 FADS1 KCNG1 IER5 PHF1 CXCL3 ZC3HAV1 CD200 SCD NEU1 TBL2 UQCRH MMP10 IER3 MT1M MSX1 DNAJA1 MT1X HSPH1 C5AR1 SRGN BMP6 LIN37 SEC31A RGS4
TBC1D15 PYCR1 PLIN2 TNFAIP6 ELOVL5 SNAI2 S100A9 TCP1 HSPE1 ODC1 GFPT1 ADAMTS1 HGS SLC38A2 PITPNC1 TOMM20 LARP6 CDC25A CPM DDIT3 XBP1 UAP1 IFRD1 EIF2AK3 SEC62
PFKFB3 FXR1 CEBPG ZC3H15 LTF DSE SMNDC1 ZNF394 CASP7 SLC7A11 RGS2 MAP1LC3B SFTPA2 TUBB2A MT1E UGDH AKAP8 BNIP3 PGM3 THBS1 JMJD6 EAF2 RLF OSER1 GLS
CREB3L2 PELI1 LCN2 GADD45A MYLIP GADD45B GCH1 LIMS1 PLOD2 LBH CTSH SNX11 COL9A2 HSPA1A PRRG4 ABCB1 CHAC1 KCMF1 CRABP1 PHGDH AHSA1 NPIPA1 ATF4 ZBTB10 HTRA1
EIF3E MT1F SDC2 NSDHL RSRC2 OGA HSPA6 WIF1 BTAF1 NUP58 TNFAIP3 LAMP3 ATF3 CEACAM8 COL2A1 RCN1 ABCF3 INSM1 MBOAT7 UFD1 HERPUD1

Down-regulated or lower (248):
RRAGA, IL32, IARS2, DLGAP5, GINS1, TIMM8B, CDCA4, KANK2, C2CD5, PRSS23, PSD3, THY1, SCRN1, LGALS1, COQ2, ICMT, CBR4, SUCLG2, CAMKK2, RXRA, CTSC, AHNAK2, HPGD, DPM3, CPS1,
PPIC, KANK1, NOTCH2, GPNMB, CTSO, TNS3, AKR1B10, CD9, KIF4A, LEPROT, ALOX5, NFE2L3, NUSAP1, ZWINT, MCM3, PCLO, IMP3, FADD, ANAPC13, SERPINB3, ATP1B1, NUCKS1, GSTM3, MYO5C, MET,
COA3, CISD1, HADH, CDK1, LIPA, GSPT2, MME, UQCR10, CAV1, EGR2, PPP3CA, PRKDC, FTO, NT5E, HSD17B2, MRPL15, BLCAP, MYOF, IGF2BP3, CAMK2N1, PSMD10, FUCA1, IGF1, DAG1, SLC25A15,
POGK, FOXN3, UBE2C, ASPM, TAX1BP3, NUDCD3, STMN1, CTSK, CHN2, DUSP14, TOP2A, EEF1A2, SLC39A6, BIRC5, POLR2L, AP1S2, UGT2B15, SCCPDH, DUSP4, DPYD, ELOVL6, AASDHPPT, CEP55, SLC35E2B, CENPF,
ADO, AKR1C3, IL13RA2, RAD51C, ATMIN, LRIG1, WASHC4, GSTA4, GPD1L, PLK1, FIS1, LSM6, MTHFD1, ARL6IP5, SDHC, RAMP1, PEX11B, CDCA3, KIF18B, NEK2, BANK1, SH3BGRL, GSDME, MSRB2, KLHDC2,
IGFBP6, GBP1, CPB1, GDE1, FAM3C, TSPAN4, RUVBL1, LGALS3BP, GATM, SVIL, SYNM, ZNF185, PTGDS, RNF146, HMMR, SUPT16H, NLGN4X, NRCAM, NIPSNAP2, DYNLRB1, NADK, KIF11, HMGA2, NFKBIA, ESR1,
CDC25B, SRD5A1, WEE1, TMEM106B, TRIB2, GPR37, TIMM9, GRB14, CPNE1, SELENOP, FAM120A, TRAM2, DES, SCUBE2, DHRS1, NNT, DIP2C, MRPL24, TP53I3, TACC3, HACD1, DDB2, CXCL14, CTSB, PON2,
SMAD2, KRT7, CNDP2, LAMC1, GLOD4, HMGB3, NME3, MAD2L1, CDK4, NAT1, PCNA, CDIPT, NUDT1, ACP6, GSS, DTL, POLE2, TFF1, KYNU, YKT6, S100A4, DPYSL3, ZFP36L1, MLPH, TCN1,
SRSF1, RACGAP1, TMEM106C, MRTFB, SERPINB4, DUOX2, BLVRA, KLHL9, SCAND1, NRIP1, ERLIN1, GALE, PRDX4, MYBL1, TNC, JADE2, MTCH2, RPS4Y1, POLD4, AGA, KRT10, MARCKSL1, MAF, TYMS, NAV2,
SERPINB9, DCLK1, KIF1B, MRPL57, EPB41L4B, TMX4, PCLAF, ITGB5, NOVA1, ALCAM, PPA2, APMAP, MELK, OPN3, AURKB, ATP6V1A, COL4A5, TMEM50A, B4GAT1, TST, NAV3, AKR7A2, CCNF
